# CPC008 HT29 6H-ncgc00229600-01-10.0

Organism: Homo sapiens
Source: Enrichr library LINCS L1000 Chem Pert
Set type: genes differentially expressed after treatment with a drug or compound
Resource: https://clue.io/

Up-regulated or higher (18):
- ADH5 (alcohol dehydrogenase 5 (class III), chi polypeptide)
- AKAP13 (A-kinase anchoring protein 13)
- AOX1 (aldehyde oxidase 1)
- ATP5PO (ATP synthase peripheral stalk subunit OSCP)
- CBLL1 (Cbl proto-oncogene like 1)
- CENPN (centromere protein N)
- CETN3 (centrin 3)
- EHD1 (EH domain containing 1)
- FAM135A (family with sequence similarity 135 member A)
- FAM184A (family with sequence similarity 184 member A)
- FBXL6 (F-box and leucine rich repeat protein 6)
- FZD1 (frizzled class receptor 1)
- H2BC11 (H2B clustered histone 11)
- HSPH1 (heat shock protein family H (Hsp110) member 1)
- MELK (maternal embryonic leucine zipper kinase)
- MNAT1 (MNAT1 component of CDK activating kinase)
- NOTCH1 (notch receptor 1)
- PTK2B (protein tyrosine kinase 2 beta)

Down-regulated or lower (23):
- APOA1 (apolipoprotein A1)
- AURKA (aurora kinase A)
- B4GALT7 (beta-1,4-galactosyltransferase 7)
- BEX4 (brain expressed X-linked 4)
- BRAP (BRCA1 associated protein)
- COL4A3 (collagen type IV alpha 3 chain)
- COPS7B (COP9 signalosome subunit 7B)
- DCAF11 (DDB1 and CUL4 associated factor 11)
- ECPAS (Ecm29 proteasome adaptor and scaffold)
- HUNK (hormonally up-regulated Neu-associated kinase)
- HUS1 (HUS1 checkpoint clamp component)
- IMPDH1 (inosine monophosphate dehydrogenase 1)
- KCNMA1 (potassium calcium-activated channel subfamily M alpha 1)
- KCNN4 (potassium calcium-activated channel subfamily N member 4)
- KIAA0319L (KIAA0319 like)
- LSM4 (LSM4 homolog, U6 small nuclear RNA and mRNA degradation associated)
- NFKBIE (NFKB inhibitor epsilon)
- NFX1 (nuclear transcription factor, X-box binding 1)
- NSUN6 (NOP2/Sun RNA methyltransferase 6)
- PDPK1 (3-phosphoinositide dependent protein kinase 1)
- PIGF (phosphatidylinositol glycan anchor biosynthesis class F)
- RAB3GAP2 (RAB3 GTPase activating non-catalytic protein subunit 2)
- TAF7L (TATA-box binding protein associated factor 7 like)
